# Prestwick-675

Organism: Homo sapiens
Source: DSigDB
Evidence: expression signature from Connectivity Map microarrays

Down in MCF7 cells (1):
SLC7A11

Up in MCF7 cells (2):
- CYP1A1 (cytochrome P450 family 1 subfamily A member 1)
- CYP1B1 (cytochrome P450 family 1 subfamily B member 1)

Down in PC3 cells (1):
HERPUD1
